Gene list: Hexylresorcinol_NCI-H2122
Species: Homo sapiens
Database: Harmonizome dataset Tahoe Therapeutics Tahoe 100M Perturbation Atlas
Description: Hexylresorcinol perturbation in NCI-H2122 cell line (Tahoe Therapeutics)
Set type: drug perturbation
Association: gene-drug perturbation associations by differential expression of gene following drug perturbation
Measurement: gene expression by RNA-seq

Increased expression (100):
AKAP12, NDRG1, DCBLD2, ATXN1, FAT1, FN1, PLOD2, GPC6, TBL1XR1, EXT1, SPTBN1, CCSER1, EGR1, ELF3, RAD51B, MT2A, CD44, ZBTB20, CD55, GNPDA1, MYO1E, TNS3, PDLIM5, MACF1, KDM5C,
LOC102724023, EGFR, SUPT3H, AHNAK, SRGAP1, TRIO, HIVEP2, TBC1D8, FZR1, GMDS, JAK1, IGF2, GALNT2, TANC2, UBE2E2, SLC4A7, SRRM2, ETS2, LIMCH1, SERPINE2, TUT4, PHLDA1, FARP1, TTC17, SQSTM1,
SIPA1L3, PRKCE, TNFRSF21, TRAPPC9, NHSL1, PRKCSH, DGKH, NFAT5, EZR, PRKG1, SLC35F5, RAPGEF6, AXL, DST, ZKSCAN1, RNF213, IER3, APBB2, TEAD1, PLCB1, FAM120B, SPIDR, HNRNPU, WWC1, HMGB1,
SLC38A2, KDM4C, TIMP1, TUT7, ABL1, YTHDC1, FNDC3B, EIF4G3, FARP2, INTS6, RPL4, DUSP5, BCAS3, SMAD3, AKAP10, ARIH1, DDX50, TMBIM6, EHBP1, KCNH8, WNK1, GPATCH2L, CDC42BPB, MYL6, HIPK2

Decreased expression (100):
IFIT2 FTL B4GALT5 GRB10 HSP90B1 CEACAM5 SRPK2 ZC3HAV1 NAMPT ERO1A NPTN LAMB3 MDM2 TAX1BP1 NPEPPS RPS19 IFIT3 PTPN12 NR3C1 PABPC1 TXNRD1 SLC38A1 SMURF1 ERC2 IFIH1
KMT2C PICALM TRA2A RSAD2 PTK2 DICER1 RNF149 ACSL3 WDR45B KDM6A TMSB10 GOLGA4 RAB1A MAP4K4 FNDC3A ANXA2 RAB3GAP1 SAMD9 HIBADH TXNIP CNOT2 MXD1 RICTOR TMSB4X SAR1A
MAP4K5 DSCAM MMAB MGAT5 DENND4C SCFD1 TNIP1 RBM39 HSP90AA1 SLC7A11 P4HA1 SPAG9 RAB8B IQGAP1 B2M SSH2 ZEB1 GPBP1L1 RPL35A UBE2D3 KANSL1 FBXL20 DOCK5 ARID4B GPCPD1
S100A10 UBE2H ATP2C2 HSPA5 DENND4A YWHAZ RPL12 INPP4B CNOT4 AFAP1 FNBP4 EIF1 RPS24 STAG2 KRT17 SDC4 ZMYM2 PTMA OGA KDM2A HSPA9 CTNNB1 EFNA5 GAPDH CAPZA1
